Organism: Homo sapiens
Source: Enrichr library LINCS L1000 Chem Pert
Set type: genes differentially expressed after treatment with a drug or compound
Resource: https://clue.io/

Up-regulated or higher (69):
- ACTL7A (actin like 7A)
- ADAP1 (ArfGAP with dual PH domains 1)
- AHCYL2 (adenosylhomocysteinase like 2)
- APOE (apolipoprotein E)
- BHMT2 (betaine--homocysteine S-methyltransferase 2)
- BNIP3 (BCL2 interacting protein 3)
- C6orf62 (chromosome 6 open reading frame 62)
- CA12 (carbonic anhydrase 12)
- CAPG (capping actin protein, gelsolin like)
- CAST (calpastatin)
- CCNC (cyclin C)
- CCND2 (cyclin D2)
- CD3E (CD3 epsilon subunit of T-cell receptor complex)
- CDC42 (cell division cycle 42)
- CDK1 (cyclin dependent kinase 1)
- CPOX (coproporphyrinogen oxidase)
- CRX (cone-rod homeobox)
- CXCL2 (C-X-C motif chemokine ligand 2)
- CXCR5 (C-X-C motif chemokine receptor 5)
- DEXI (Dexi homolog)
- DIPK2B (divergent protein kinase domain 2B)
- DPF2 (double PHD fingers 2)
- DYNLT3 (dynein light chain Tctex-type 3)
- ENDOU (endonuclease, poly(U) specific)
- EPHX2 (epoxide hydrolase 2)
- FAM13B (family with sequence similarity 13 member B)
- FERMT2 (FERM domain containing kindlin 2)
- FSD1 (fibronectin type III and SPRY domain containing 1)
- GBE1 (1,4-alpha-glucan branching enzyme 1)
- GPR137 (G protein-coupled receptor 137)
- GSDME (gasdermin E)
- GYS1 (glycogen synthase 1)
- HSPG2 (heparan sulfate proteoglycan 2)
- HUS1 (HUS1 checkpoint clamp component)
- IDS (iduronate 2-sulfatase)
- IER3 (immediate early response 3)
- IGHMBP2 (immunoglobulin mu DNA binding protein 2)
- IL16 (interleukin 16)
- IL6ST (interleukin 6 cytokine family signal transducer)
- INVS (inversin)
- ITGA2B (integrin subunit alpha 2b)
- ITPR2 (inositol 1,4,5-trisphosphate receptor type 2)
- KCNS1 (potassium voltage-gated channel modifier subfamily S member 1)
- LOC100499177
- MAU2 (MAU2 sister chromatid cohesion factor)
- MPZL1 (myelin protein zero like 1)
- P2RY13 (purinergic receptor P2Y13)
- P4HA2 (prolyl 4-hydroxylase subunit alpha 2)
- PATJ (PATJ crumbs cell polarity complex component)
- PCBD1 (pterin-4 alpha-carbinolamine dehydratase 1)
- PRAF2 (PRA1 domain family member 2)
- PRPF18 (pre-mRNA processing factor 18)
- PSG1 (pregnancy specific beta-1-glycoprotein 1)
- PTPN21 (protein tyrosine phosphatase non-receptor type 21)
- RAD50 (RAD50 double strand break repair protein)
- RB1 (RB transcriptional corepressor 1)
- RBKS (ribokinase)
- RNF167 (ring finger protein 167)
- RNF34 (ring finger protein 34)
- RPAIN (RPA interacting protein)
- SEC61A2 (SEC61 translocon subunit alpha 2)
- SMYD3 (SET and MYND domain containing 3)
- SNX11 (sorting nexin 11)
- SPICE1 (spindle and centriole associated protein 1)
- SYNRG (synergin gamma)
- TJAP1 (tight junction associated protein 1)
- UBR7 (ubiquitin protein ligase E3 component n-recognin 7)
- YME1L1 (YME1 like 1 ATPase)
- ZSCAN32 (zinc finger and SCAN domain containing 32)

Down-regulated or lower (86):
LPCAT4, EVA1B, CDC14B, GRM4, NQO1, CDC20, COL8A1, ACSBG1, DHRS12, ABCE1, APRT, KIAA0753, FBL, ALMS1, ATP2C1, GLP2R, ZWILCH, BNC1, NAV2, DHRS2, CYLD, CLDN7, CLTA, CHN2, ERBIN,
PRB1, CACNG4, EPHA7, HAX1, ZSCAN2, IGFBP2, FAM53B, ITGB6, AQP1, BUB1, ADARB1, ITGB5, CASP1, EIF2B3, NPY4R, ADD3, AP1M2, NTRK2, TAC1, RETREG2, RFC2, CACNB1, TRIB1, DCAF16, NOP14-AS1,
ALPK3, SLC19A4P, CALM3, ARID3B, GGA2, AKR1C1, HS2ST1, CCL22, CD7, PSMB10, BMP7, KXD1, ARID1A, CCNF, CD27, IGFBP1, CEBPD, BCLAF1, CBFA2T2, ATXN7L1, PLA2G15, CSGALNACT2, CHRDL1, H3C11, FZD1,
BEX4, PPFIBP2, PTPN2, ATG3, RINT1, DLEC1, ARFIP2, ASMTL-AS1, FMO2, CA12, ADCY2

Set: CPC001 HA1E 24H-gsk-3b inhibitor viii-10.0
